# sertaconazole-4475

Organism: Homo sapiens
Source: Harmonizome dataset CMAP Signatures of Differentially Expressed Genes for Small Molecules
Set type: small molecule perturbation
Association: gene-small molecule associations by differential expression of gene following small molecule perturbation
Measurement: gene expression by microarray

Increased expression (99):
- ACAN (aggrecan)
- ADD2 (adducin 2)
- ANP32A-IT1 (ANP32A intronic transcript 1)
- APBB2 (amyloid beta precursor protein binding family B member 2)
- ARHGEF26 (Rho guanine nucleotide exchange factor 26)
- CASP10 (caspase 10)
- CCDC170 (coiled-coil domain containing 170)
- CCDC71 (coiled-coil domain containing 71)
- CD4 (CD4 molecule)
- CD68 (CD68 molecule)
- CELF2 (CUGBP Elav-like family member 2)
- CHST8 (carbohydrate sulfotransferase 8)
- CNKSR2 (connector enhancer of kinase suppressor of Ras 2)
- COL5A1 (collagen type V alpha 1 chain)
- CROCCP3 (CROCC pseudogene 3)
- CUZD1 (CUB and zona pellucida like domains 1)
- DDX3Y (DEAD-box helicase 3 Y-linked)
- DLC1 (DLC1 Rho GTPase activating protein)
- DNAI4 (dynein axonemal intermediate chain 4)
- DNAJC16 (DnaJ heat shock protein family (Hsp40) member C16)
- DOCK9 (dedicator of cytokinesis 9)
- DRD2 (dopamine receptor D2)
- DSCR4 (Down syndrome critical region 4)
- DTNA (dystrobrevin alpha)
- DYM (dymeclin)
- ELSPBP1 (epididymal sperm binding protein 1)
- EPN1 (epsin 1)
- ESR1 (estrogen receptor 1)
- FBXO31 (F-box protein 31)
- FGFR2 (fibroblast growth factor receptor 2)
- FLT1 (fms related receptor tyrosine kinase 1)
- FOXO4 (forkhead box O4)
- GRIA4 (glutamate ionotropic receptor AMPA type subunit 4)
- GRIK5 (glutamate ionotropic receptor kainate type subunit 5)
- HECW1 (HECT, C2 and WW domain containing E3 ubiquitin protein ligase 1)
- HESX1 (HESX homeobox 1)
- HEXA (hexosaminidase subunit alpha)
- HLA-DPA1 (major histocompatibility complex, class II, DP alpha 1)
- HTR1B (5-hydroxytryptamine receptor 1B)
- ICOSLG (inducible T cell costimulator ligand)
- IGHG1 (immunoglobulin heavy constant gamma 1 (G1m marker))
- KHDRBS2 (KH RNA binding domain containing, signal transduction associated 2)
- KITLG (KIT ligand)
- KMT2A (lysine methyltransferase 2A)
- LIMK2 (LIM domain kinase 2)
- LTBP4 (latent transforming growth factor beta binding protein 4)
- MAL (mal, T cell differentiation protein (MAL blood group))
- MAPRE3 (microtubule associated protein RP/EB family member 3)
- MFGE8 (milk fat globule EGF and factor V/VIII domain containing)
- MICAL2 (microtubule associated monooxygenase, calponin and LIM domain containing 2)
- MIR9-1HG (MIR9-1 host gene)
- MLANA (melan-A)
- MS4A3 (membrane spanning 4-domains A3)
- MS4A6A (membrane spanning 4-domains A6A)
- MYL3 (myosin light chain 3)
- NCOR2 (nuclear receptor corepressor 2)
- NELL2 (neural EGFL like 2)
- NFASC (neurofascin)
- NOX1 (NADPH oxidase 1)
- OR52A1 (olfactory receptor family 52 subfamily A member 1)
- OR7E24 (olfactory receptor family 7 subfamily E member 24)
- PHC3 (polyhomeotic homolog 3)
- PIK3CD (phosphatidylinositol-4,5-bisphosphate 3-kinase catalytic subunit delta)
- PIPOX (pipecolic acid and sarcosine oxidase)
- PLA2G5 (phospholipase A2 group V)
- PPP1R3C (protein phosphatase 1 regulatory subunit 3C)
- PRDM12 (PR/SET domain 12)
- PRR5 (proline rich 5)
- PTCRA (pre T cell antigen receptor alpha)
- PTGDR2 (prostaglandin D2 receptor 2)
- PTPRCAP (protein tyrosine phosphatase receptor type C associated protein)
- PTPRU (protein tyrosine phosphatase receptor type U)
- RIF1 (replication timing regulatory factor 1)
- RIMS3 (regulating synaptic membrane exocytosis 3)
- RLN1 (relaxin 1)
- RMND5A (required for meiotic nuclear division 5 homolog A)
- SARS2 (seryl-tRNA synthetase 2, mitochondrial)
- SCNN1A (sodium channel epithelial 1 subunit alpha)
- SLC16A5 (solute carrier family 16 member 5)
- SLC16A6 (solute carrier family 16 member 6)
- SLC1A7 (solute carrier family 1 member 7)
- SLCO4C1 (solute carrier organic anion transporter family member 4C1)
- SORBS1 (sorbin and SH3 domain containing 1)
- SPRR1A (small proline rich protein 1A)
- TAPBPL (TAP binding protein like)
- TCP10L3 (t-complex 10 like 3 (pseudogene))
- TMPRSS2 (transmembrane serine protease 2)
- TNFAIP2 (TNF alpha induced protein 2)
- TOP3B (DNA topoisomerase III beta)
- TTC38 (tetratricopeptide repeat domain 38)
- TUBA4B (tubulin alpha 4b)
- URB1 (URB1 ribosome biogenesis factor)
- UTS2 (urotensin 2)
- VAV1 (vav guanine nucleotide exchange factor 1)
- VAV2 (vav guanine nucleotide exchange factor 2)
- VIPR2 (vasoactive intestinal peptide receptor 2)
- ZCCHC14 (zinc finger CCHC-type containing 14)
- ZFP36L2 (ZFP36 like 2 zinc finger CCCH-type)
- ZNF423 (zinc finger protein 423)

Decreased expression (98):
- FBXO5 (F-box protein 5)
- SRBD1 (S1 RNA binding domain 1)
- IFT81 (intraflagellar transport 81)
- ZNF358 (zinc finger protein 358)
- IFIT2 (interferon induced protein with tetratricopeptide repeats 2)
- CCNJL (cyclin J like)
- CLK1 (CDC like kinase 1)
- DENND5B (DENN domain containing 5B)
- H4C3 (H4 clustered histone 3)
- MRPL44 (mitochondrial ribosomal protein L44)
- MRNIP (MRN complex interacting protein)
- CCNO (cyclin O)
- CPNE7 (copine 7)
- DDX6 (DEAD-box helicase 6)
- IPPK (inositol-pentakisphosphate 2-kinase)
- SDC3 (syndecan 3)
- SPATA7 (spermatogenesis associated 7)
- KDM7A (lysine demethylase 7A)
- KLHL27 (kelch like family member 27)
- IFI6 (interferon alpha inducible protein 6)
- ZNF76 (zinc finger protein 76)
- ZNF573 (zinc finger protein 573)
- TAOK1 (TAO kinase 1)
- TH (tyrosine hydroxylase)
- MDFI (MyoD family inhibitor)
- TOPORS (TOP1 binding arginine/serine rich protein, E3 ubiquitin ligase)
- ESM1 (endothelial cell specific molecule 1)
- FBP1 (fructose-bisphosphatase 1)
- ERAP2 (endoplasmic reticulum aminopeptidase 2)
- RCBTB2 (RCC1 and BTB domain containing protein 2)
- PHEX (phosphate regulating endopeptidase X-linked)
- GPRASP3 (G protein-coupled receptor associated sorting protein family member 3)
- FUT1 (fucosyltransferase 1 (H blood group))
- RPAIN (RPA interacting protein)
- NME5 (NME/NM23 family member 5)
- MANSC1 (MANSC domain containing 1)
- ISYNA1 (inositol-3-phosphate synthase 1)
- OSR2 (odd-skipped related transciption factor 2)
- FPGS (folylpolyglutamate synthase)
- USB1 (U6 snRNA biogenesis phosphodiesterase 1)
- PAQR6 (progestin and adipoQ receptor family member 6)
- MBIP (MAP3K12 binding inhibitory protein 1)
- RGS19 (regulator of G protein signaling 19)
- MICAL1 (microtubule associated monooxygenase, calponin and LIM domain containing 1)
- RUNX1-IT1 (RUNX1 intronic transcript 1)
- B4GALNT1 (beta-1,4-N-acetyl-galactosaminyltransferase 1)
- TRDMT1 (tRNA aspartic acid methyltransferase 1)
- FAIM (Fas apoptotic inhibitory molecule)
- APBB1 (amyloid beta precursor protein binding family B member 1)
- KDM4D (lysine demethylase 4D)
- TMEM260 (transmembrane protein 260)
- H2AC17 (H2A clustered histone 17)
- AZI2 (5-azacytidine induced 2)
- PER3 (period circadian regulator 3)
- SYT17 (synaptotagmin 17)
- MGC12488
- SNX16 (sorting nexin 16)
- H2BC11 (H2B clustered histone 11)
- ABI3BP (ABI family member 3 binding protein)
- ASH1L (ASH1 like histone lysine methyltransferase)
- DDX54 (DEAD-box helicase 54)
- TBL1XR1 (TBL1X/Y related 1)
- TMEM254 (transmembrane protein 254)
- TMEM53 (transmembrane protein 53)
- POLL (DNA polymerase lambda)
- MPP3 (MAGUK p55 scaffold protein 3)
- CRY2 (cryptochrome circadian regulator 2)
- HOXC8 (homeobox C8)
- FBXL4 (F-box and leucine rich repeat protein 4)
- ZSCAN31 (zinc finger and SCAN domain containing 31)
- TANC2 (tetratricopeptide repeat, ankyrin repeat and coiled-coil containing 2)
- E2F8 (E2F transcription factor 8)
- TMC7 (transmembrane channel like 7)
- SNHG20 (small nucleolar RNA host gene 20)
- PLEKHA2 (pleckstrin homology domain containing A2)
- GCA (grancalcin)
- RAC3 (Rac family small GTPase 3)
- IL33 (interleukin 33)
- CSGALNACT1 (chondroitin sulfate N-acetylgalactosaminyltransferase 1)
- ZNF770 (zinc finger protein 770)
- C1orf105 (chromosome 1 open reading frame 105)
- KIAA0513 (KIAA0513)
- POMT2 (protein O-mannosyltransferase 2)
- ADGRG2 (adhesion G protein-coupled receptor G2)
- CYP27B1 (cytochrome P450 family 27 subfamily B member 1)
- FBRS (fibrosin)
- NT5DC3 (5'-nucleotidase domain containing 3)
- ERN2 (endoplasmic reticulum to nucleus signaling 2)
- FANCF (FA complementation group F)
- IL17RB (interleukin 17 receptor B)
- MUC3A (mucin 3A, cell surface associated)
- CPEB1 (cytoplasmic polyadenylation element binding protein 1)
- P2RY6 (pyrimidinergic receptor P2Y6)
- CLIC3 (CLIC family member 3)
- TBC1D19 (TBC1 domain family member 19)
- LMNB1 (lamin B1)
- CCDC9 (coiled-coil domain containing 9)
- MYL12A (myosin light chain 12A)
